# Olopatadine

Organism: Homo sapiens
Source: Enrichr library Proteomics Drug Atlas 2023
Set type: proteins whose abundance changes after treatment with a compound
Resource: https://www.nature.com/articles/s41587-022-01539-0

Up-regulated or higher (141):
AEN, AHI1, ALKBH3, ALS2CL, AMACR, BIRC5, CAB39L, CARD8, CC2D2A, CCDC170, CCDC18, CCNF, CDK10, CDKN3, CEP63, CEP72, CFAP58, CHMP6, CKM, CLCN7, COA5, COMMD9, CPAP, CRPPA, CTSH,
CYP2U1, DCAF12, DCAF17, DKK1, DNAJA1, DOCK11, E2F2, ELK3, EMB, ENPP1, EWSR1, FGD6, FKTN, GLRX2, GMCL2, GPANK1, GTSF1, HAUS1, HAUS7, HIPK1, HSCB, KHNYN, KIAA0753, KMT2B, KRT222,
LMF1, LSM5, LYRM7, MAD2L2, MCTP2, MDM4, METTL8, MOCS1, MPHOSPH9, MTRF1, MYO9A, NEIL1, NOTCH3, NRP1, OASL, ODC1, PAQR4, PDCD5, PDE3B, PDP2, PEX5, PFN2, PIMREG, PIP, PLCB4,
PLD6, PPHLN1, PPP1R15B, PUM2, PXMP4, RARG, RBL2, RBM4B, RNASEH2C, RNF115, RNF170, RNF6, RPL36AL, RPS23, SASH1, SATB1, SCARA3, SERAC1, SERPINE1, SLC11A2, SLC35A4, SLC45A1, SLC6A9, SMIM26, SMPD1,
SNAPC3, SPATA2L, SPC24, ST3GAL1, SYTL3, TAPT1, THBS2, TICRR, TMEM160, TNFRSF1A, TOR1AIP2, TP73, TRANK1, TSR2, TTLL4, TWSG1, UBE2G2, UBE2L6, UBXN2A, UPP1, VCF1, VRK1, VWA3B, XRCC2, ZBED6,
ZC4H2, ZCRB1, ZFP1, ZFP36L2, ZFP37, ZMAT5, ZNF227, ZNF367, ZNF431, ZNF460, ZNF623, ZNF624, ZNF696, ZNF711, ZNF729, ZNF777

Down-regulated or lower (148):
- ABCD1 (ATP binding cassette subfamily D member 1)
- ABCF1 (ATP binding cassette subfamily F member 1)
- ABHD13 (abhydrolase domain containing 13)
- ABLIM2 (actin binding LIM protein family member 2)
- ACTN4 (actinin alpha 4)
- ACTR3B (actin related protein 3B)
- ACVR2A (activin A receptor type 2A)
- ADGRF1 (adhesion G protein-coupled receptor F1)
- ADIRF (adipogenesis regulatory factor)
- ANKH (ANKH inorganic pyrophosphate transport regulator)
- ANKS6 (ankyrin repeat and sterile alpha motif domain containing 6)
- APOBEC3G (apolipoprotein B mRNA editing enzyme catalytic subunit 3G)
- ATG4A (autophagy related 4A cysteine peptidase)
- B9D1 (B9 domain containing 1)
- CALHM2 (calcium homeostasis modulator family member 2)
- CASP10 (caspase 10)
- CCAR2 (cell cycle and apoptosis regulator 2)
- CCNQ (cyclin Q)
- CD63 (CD63 molecule)
- CDA (cytidine deaminase)
- CECR2 (CECR2 histone acetyl-lysine reader)
- CENPL (centromere protein L)
- CYP27B1 (cytochrome P450 family 27 subfamily B member 1)
- DDAH2 (DDAH family member 2, ADMA-independent)
- DNPH1 (2'-deoxynucleoside 5'-phosphate N-hydrolase 1)
- DTD2 (D-aminoacyl-tRNA deacylase 2)
- DUOX1 (dual oxidase 1)
- DUSP7 (dual specificity phosphatase 7)
- ECHDC3 (enoyl-CoA hydratase domain containing 3)
- EFCAB7 (EF-hand calcium binding domain 7)
- ELF3 (E74 like ETS transcription factor 3)
- ELF4 (E74 like ETS transcription factor 4)
- FAM171A2 (family with sequence similarity 171 member A2)
- FGFR1 (fibroblast growth factor receptor 1)
- FGFR2 (fibroblast growth factor receptor 2)
- FLII (FLII actin remodeling protein)
- FN1 (fibronectin 1)
- FTH1 (ferritin heavy chain 1)
- FTL (ferritin light chain)
- GALT (galactose-1-phosphate uridylyltransferase)
- GFOD1 (Gfo/Idh/MocA-like oxidoreductase domain containing 1)
- GGT1 (gamma-glutamyltransferase 1)
- GID4 (GID complex subunit 4 homolog)
- GNAZ (G protein subunit alpha z)
- GPN2 (GPN-loop GTPase 2)
- HEXIM2 (HEXIM P-TEFb complex subunit 2)
- HIVEP2 (HIVEP zinc finger 2)
- HM13 (histocompatibility minor 13)
- HPCAL1 (hippocalcin like 1)
- HS6ST1 (heparan sulfate 6-O-sulfotransferase 1)
- HSPA1L (heat shock protein family A (Hsp70) member 1 like)
- ICOSLG (inducible T cell costimulator ligand)
- IFITM3 (interferon induced transmembrane protein 3)
- IQGAP2 (IQ motif containing GTPase activating protein 2)
- ITFG2 (integrin alpha FG-GAP repeat containing 2)
- JMJD8 (jumonji domain containing 8)
- JRKL (JRK like)
- KCTD21 (potassium channel tetramerization domain containing 21)
- KLF3 (KLF transcription factor 3)
- KLK7 (kallikrein related peptidase 7)
- KMT2C (lysine methyltransferase 2C)
- LMBR1 (limb development membrane protein 1)
- LPIN3 (lipin 3)
- LYSMD3 (LysM domain containing 3)
- MAF1 (MAF1 negative regulator of RNA polymerase III)
- MAZ (MYC associated zinc finger protein)
- MCOLN1 (mucolipin TRP cation channel 1)
- MDP1 (magnesium dependent phosphatase 1)
- MED19 (mediator complex subunit 19)
- MED31 (mediator complex subunit 31)
- MEGF8 (multiple EGF like domains 8)
- MID2 (midline 2)
- MITD1 (microtubule interacting and trafficking domain containing 1)
- MRPL34 (mitochondrial ribosomal protein L34)
- MTHFR (methylenetetrahydrofolate reductase)
- NAP1L1 (nucleosome assembly protein 1 like 1)
- NCOA4 (nuclear receptor coactivator 4)
- NDFIP1 (Nedd4 family interacting protein 1)
- NDFIP2 (Nedd4 family interacting protein 2)
- NDRG2 (NDRG family member 2)
- NIPA1 (NIPA magnesium transporter 1)
- NR1D2 (nuclear receptor subfamily 1 group D member 2)
- NR4A2 (nuclear receptor subfamily 4 group A member 2)
- NRM (nurim)
- NUDT18 (nudix hydrolase 18)
- OGFOD3 (2-oxoglutarate and iron dependent oxygenase domain containing 3)
- OSTM1 (osteoclastogenesis associated transmembrane protein 1)
- PBLD (phenazine biosynthesis like protein domain containing)
- PCDH1 (protocadherin 1)
- PDE5A (phosphodiesterase 5A)
- PER2 (period circadian regulator 2)
- PES1 (pescadillo ribosomal biogenesis factor 1)
- PHYH (phytanoyl-CoA 2-hydroxylase)
- PIGL (phosphatidylinositol glycan anchor biosynthesis class L)
- PIGX (phosphatidylinositol glycan anchor biosynthesis class X)
- PLAAT3 (phospholipase A and acyltransferase 3)
- PLCD1 (phospholipase C delta 1)
- PLD1 (phospholipase D1)
- PLD3 (phospholipase D family member 3)
- PLPP3 (phospholipid phosphatase 3)
- PPOX (protoporphyrinogen oxidase)
- PPP1R14B (protein phosphatase 1 regulatory inhibitor subunit 14B)
- PRIMPOL (primase and DNA directed polymerase)
- PSMB10 (proteasome 20S subunit beta 10)
- PTK6 (protein tyrosine kinase 6)
- R3HCC1L (R3H domain and coiled-coil containing 1 like)
- RAB27B (RAB27B, member RAS oncogene family)
- RCAN3 (regulator of calcineurin 3)
- RFLNB (refilin B)
- RNF149 (ring finger protein 149)
- RNF167 (ring finger protein 167)
- ROGDI (rogdi atypical leucine zipper)
- RPP25 (ribonuclease P/MRP subunit p25)
- S100A14 (S100 calcium binding protein A14)
- SAMD4A (sterile alpha motif domain containing 4A)
- SAMD8 (sterile alpha motif domain containing 8)
- SBNO2 (strawberry notch homolog 2)
- SCARB2 (scavenger receptor class B member 2)
- SLC30A5 (solute carrier family 30 member 5)
- SLC39A11 (solute carrier family 39 member 11)
- SLC4A3 (solute carrier family 4 member 3)
- SLC67A1 (solute carrier family 67 member 1)
- SPPL2B (signal peptide peptidase like 2B)
- SUSD1 (sushi domain containing 1)
- TECPR1 (tectonin beta-propeller repeat containing 1)
- TMEM51 (transmembrane protein 51)
- TMEM62 (transmembrane protein 62)
- TMT1A (thiol methyltransferase 1A)
- TNFRSF10B (TNF receptor superfamily member 10b)
- TNFRSF10D (TNF receptor superfamily member 10d)
- TNFRSF12A (TNF receptor superfamily member 12A)
- TNFRSF21 (TNF receptor superfamily member 21)
- TNK2 (tyrosine kinase non receptor 2)
- TPBG (trophoblast glycoprotein)
- TPPP (tubulin polymerization promoting protein)
- TPRG1L (tumor protein p63 regulated 1 like)
- TSPAN3 (tetraspanin 3)
- TXNDC11 (thioredoxin domain containing 11)
- TYRO3 (TYRO3 protein tyrosine kinase)
- UST (uronyl 2-sulfotransferase)
- WHR1 (winged helix repair factor 1)
- ZDHHC8 (zDHHC palmitoyltransferase 8)
- ZDHHC9 (zDHHC palmitoyltransferase 9)
- ZNF16 (zinc finger protein 16)
- ZNF160 (zinc finger protein 160)
- ZNF337 (zinc finger protein 337)
- ZNF513 (zinc finger protein 513)
- ZNRF1 (zinc and ring finger 1)
